STK25
Homo sapiens, Harmonizome dataset LINCS L1000 CMAP CRISPR Knockout Consensus Signatures

serine/threonine kinase 25. This gene encodes a member of the germinal centre kinase III (GCK III) subfamily of the sterile 20 superfamily of kinases. The encoded enzyme plays a role in serine-threonine liver kinase B1 (LKB1) signaling pathway to regulate neuronal polarization and morphology of the Golgi apparatus. The protein is translocated from the Golgi apparatus to the nucleus in response to chemical anoxia and plays a role in regulation of cell death. A pseudogene associated with this gene is located on chromosome 18. Multiple alternatively spliced transcript variants have been observed for this gene. [provided by RefSeq, Dec 2012] (NCBI Entrez Gene Database, 10494)

Link: https://ncbi.nlm.nih.gov/gene/10494
Set type: gene perturbation
Association: gene-gene associations by differential expression of gene A following perturbation of gene B
Measurement: gene expression by L1000 assay

Increased expression (248):
IFIT1, RHOBTB3, IFI6, MAP7, OAS2, ADO, MX1, IFI44, IFI27, ALDH1A3, IFIT3, TUBB6, PLAT, HSPA1A, HERC5, CHAC1, SERPINB5, CXCR4, VAMP8, IFI44L, TPD52L1, TACSTD2, SPRR3, IGFBP6, BST2,
OASL, ADM, RSAD2, ISG15, PTHLH, H2BC5, EGR2, KRT19, RXYLT1, KRT8, ARL4A, RIGI, AQP3, CYBB, SCAND1, CASP2, S100A10, EGR1, MARCKSL1, IER2, OAS1, LY6E, DKK1, TNFSF10, MAP3K5,
CDC42SE1, GBP2, NRIP3, MAF, AGTR1, MCL1, CTSZ, SLC7A5, KRT18, CDC42, SMAD3, XIC, NXT2, MYOF, HBB, AMIGO2, IFIT5, GUSBP3, IER5, STX3, FLRT3, TM4SF1, ZNF586, TP63, PLAAT3,
CAST, NEFH, EVI2A, MAGEA3, IFIT2, HLA-DRA, ABHD2, ARMCX6, HERC6, RAP2B, F13A1, MTCL1, IKBKE, HEBP2, NPR3, TPBG, ADIRF, MTARC1, TENT5A, EIF2S3, SAMHD1, GALC, UBE2L6, MX2, PODXL,
SFN, FBP1, NAV3, NHERF1, EXT1, MORC4, SPATS2L, NIBAN1, SLC27A2, GALNT3, AK4, TARS1, WLS, ZEB2, SLC1A5, KRT7, RRAGA, LGALS3BP, ECM1, OAS3, CH25H, ANXA2P2, TUFT1, AREG, IRF7,
CDC42EP3, CNTN1, GSTA1, SPINT2, CALML3, AZU1, INSL3, TCN1, TLR2, TRH, PHLDA1, CSTA, RTP4, PXMP2, QSOX1, HS3ST1, PSMB7, NOTCH2, SNX19, DUSP2, LAMC2, MED1, LTBP2, BMI1, AP2B1,
DPYD, MBL2, WWC1, MMP1, APOBEC3A, SRGN, DSG3, PSMD10, PDGFC, STS, AGO3, WFDC1, ABHD4, VCL, SAMD9, PSMD12, DDX60, HOXC6, GSK3B, CD163, KRT6B, CX3CR1, RAD23B, RNASE6, SSX2IP,
CKS2, PTGS2, LRP2, PCDH9, PRSS21, UGCG, CDH3, THBD, MAOB, HDAC9, HSPA5, BSG, GPM6A, ATP6V1D, ARPC5L, PNMA1, ERP44, PTN, STT3A, NCOA6, LASP1, ASNS, PTEN, PSMA4, CITED1,
OXTR, RIN2, MS4A4A, CNOT4, ESRP1, CLDN7, PFDN4, TLK2, CCR2, APOL6, ANXA2, BDNF, C5orf22, MBOAT7, TAP1, G0S2, PFKFB3, SLC3A2, C21orf91, ADGRF5, VSIG4, MAGEA12, LINC00623, BBX, TSLIG3A,
SYNM, IFI16, VPS35, KRT13, UBE2E1, PPP2R3C, DDX11, S100A11, SLCO1B3, CLCN4, NOTCH2NLA, MEGF9, PCTP, GCC1, XAF1, SERPINB6, SLC7A7, CXCL11, AKR1C2, SPOCK1, PPP3CA, TSC22D3, CFH

Decreased expression (249):
RPS4Y1, STK25, CCL20, COL6A2, ITM2C, ALDH2, HDLBP, EIF1AY, HNRNPA3, TSPAN7, CALML5, DNAJA3, DAPK1, SEPTIN2, IDH2, ASPN, ACTA1, NDUFA10, PRUNE2, NPTX2, BEX1, FKBP11, LGR5, SPARC, SYT1,
ADD3, MEN1, NRN1, AKAP8, PPP1R7, GAPDH, BCHE, AOC1, COL5A2, TMT1A, THAP4, SLC26A2, FHL1, ITGAV, ATG4B, AGAP1, MTUS1, COL6A1, FKBP1B, PDGFRL, FZD5, COL11A1, ADAMDEC1, KLHL41, GLS,
BCL11B, CD9, QPRT, UBR7, DTYMK, KDM5D, TNNC2, SELENOW, FNBP1, SOD2, SDC2, CBS, LDB2, MAGED1, RUFY2, TNNT1, CXCL14, TTC3, MB, NDUFA6, FABP1, RUNX3, BEX4, MT1M, TFPI,
CP, CLCA1, TLCD3A, COG2, NDUFS1, DKK3, COL9A3, ORM1, FABP7, PPP1R16B, XPNPEP1, TNNI2, PER2, CD200, MPHOSPH8, RNF144A, DES, PSD3, PGGHG, A2M, FAM171A1, NDUFA3, TLK1, ARL5A, FAM162A,
EPAS1, SULT1A1, SLC26A3, HOXA5, RNH1, TIMP3, MYBPC1, BMP2, NCK1, COMP, PDLIM2, RAB40B, EIF4E2, CEACAM7, PLVAP, LY75, HTRA1, PDE8A, CD8A, FERMT2, MYH2, PPP1R3C, TTN, LEFTY1, INSIG2,
OBSL1, SERINC5, ACKR3, SNAP23, ABHD6, OLFM1, TSPYL5, PLA2G2A, MREG, PI4KA, ZEB1, IGFBP5, PIKFYVE, ANXA4, CYP27A1, PASK, PCNT, BCS1L, SPARCL1, RAMP1, ANO3, CHST15, HDAC4, PITPNC1, TFPI2,
RHOB, ARPC2, PRKCZ, SLC16A1, GNG11, ZNF423, GAS2, TSC22D1, COPS8, SCGB2A1, CCL5, DNPEP, ABCG1, TCF25, EEF1B2, MUC4, KCNMA1, CLDN3, NEDD4, SMPDL3A, PILRB, CHST1, NPIPA1, MYL2, NMT2,
TNNI1, FOXO1, PKD1P1, TSPAN8, MYOT, LRRC15, TMEM45A, IL27RA, SYBU, MS4A12, APOD, COL14A1, PSAT1, ANKRD10, SLC39A14, TUBA1A, MN1, WBP1L, PLXND1, ADSL, REG1A, CSRP3, CNPY3, MLXIP, DGKD,
SELENOP, TCF4, ATP2A1, WDR59, CES1, ADA, MCM5, GNPTAB, N4BP2L2, IFNGR2, ATIC, AKAP11, CHI3L2, ADGRA3, RTN4, PECR, PLEKHA1, VCAM1, ZSCAN18, SLC24A3, SF3B1, THBS3, PYGM, RTN2, TCEAL9,
DPYSL2, PRKRA, KRT20, PDE9A, ST6GAL1, RBM3, HIGD2A, PDLIM3, ADGRE5, ADCY2, CYRIA, AMPD1, RAPSN, TMEM131, CD3D, ISCU, P4HB, MAPK1IP1L, HSPB1, PDE4A, PMS1, ASMTL, AGL, GPC1
